# LRRK2 DOMINANT NEGATIVE MUTATIONG2019S HOMOZYGOUS HUMAN GSE33298 SAMPLE 1743

Organism: Homo sapiens
Source: KEA3, kinase perturbations GEO library
Content: genes that change after a single kinase is perturbed (GEO study)

Genes (320):
MAN2B2 BRCA2 MARCHF3 EMX2 NCAN RRP7A ASTN1 PDE10A TNFRSF11A BTF3P13 DOCK4 NME5 ADD2 FERMT1 CDH2 CALB1 PI4KAP1 MCMBP SMAD7 CDH9 GAD1 CADM1 SPP1 RAB33B COMT
VCAN PLA2G4C NR2F2 LIM2 DLK1 IFITM3 COMMD10 SPON2 PALM2AKAP2 LRP12 CYTH2 CA4 KLKB1 SLC31A2 PSMB9 IREB2 AHI1 ZFHX4 CDH6 MCAT PLA2G3 FRZB HLA-DRB5 MNS1 CLK3
PTN SH3BP5 CCNG2 WLS SOS1 AIPL1 PRSS23 FAM149A CRYBA1 CAND2 ST6GALNAC5 CD83 KIFAP3 MALT1 SEMG1 ZNF143 ANKRD7 PIGN SLC12A1 CCDC92 PDLIM3 ZNF75D TRHDE PCDH8 NMRK1
LGALS14 MICAL3 ABCA1 CCDC91 PWAR5 CXCL5 MAP3K8 MCTP1 ABHD5 ADRA2A LGI1 GDF3 CPN1 VIM GPC3 EML1 WIPI1 CTNND2 SLC38A4 TSPAN7 KCNK12 MEIS2 RYR3 ORM1 NRP2
CBLN1 PNPLA3 SOX11 KIF25 ANXA4 NAAA SNHG14 GREB1L ZNF682 FGF4 MBD4 KYAT3 ZNF208 ATP10D CEP70 FEZ1 APOBEC3B NOCT MLLT11 EFNB2 ATG16L1 GSR MAPK10 BACH2 ZIC1
GSTM5 ZNF675 NRIP3 TMEM255A ZNF613 RGPD5 LMCD1 CXCR4 STEAP1 HLA-A SPINK2 YAF2 MFHAS1 PF4 CABYR RYR1 RIGI RHOH SLC22A3 FHOD3 ME3 PTPN20 LIPA GADD45G TENM4
EPHA4 CCDC88A CDH11 NNAT LHFPL6 LACTB2 ZNF492 PPARGC1A IFI16 SOAT1 ZRSR2P1 TP53I3 STYK1 MAP1B TEX14 ABCG2 ADI1 LRRN3 PALLD GRAMD1C CNTNAP2 HESX1 KAT2B GSTM2 GUCA1A
EIF1AY SPON1 HTR1A CTSF PCP4 BAZ1A PDYN ZNF562 PHC2 CAPN15 LGR4 ENPP2 CIDEB FBN2 GSAP PROCR PMEL RGL1 ADAMTS5 EGFL6 MOCOS RESF1 TIMM10 DGCR11 NSUN6
KCNN2 PCYT1B ZBBX KIF5C FUT8 MUC4 VCAM1 SPTBN2 AGA EPB41L5 HLA-DRB1 WBP1L FBN1 CNMD ATP2B1 INPP5F CDA AFDN-DT WNT4 TNFAIP6 PKP3 BCL11B PRUNE2 PCDHA6 NCALD
ARHGAP15 NR3C1 SCRN3 PROS1 SETBP1 ZNF257 OR7E14P PRKAB2 RAI2 DLEU2 ADAM23 TCP11 NEDD4 VWF CORO1A ARNT2 DSC2 ATP8A2 POPDC3 CA2 MON1B LDHC PTX3 MCOLN3 NDP
CRYBA4 DPYSL3 ADM SCN1A PHTF1 MYLK PLAAT4 PLAAT3 DACT1 DKK1 MPPED2 PAQR5 ENC1 HLA-DRA GARS1 JAM2 TPH1 FBLN5 FST CHML LPAR6 ZEB2 PUDP CEMIP2 TAF1B
TESC BMP2 PPIEL BIK SYT11 TAF13 NECTIN3 FAS LHX2 RDX AKIRIN1 HPSE TRAPPC2L TAC1 RGN PLA2G7 EFHC1 CNKSR2 MATN3 TGFBR3 SUSD5 GPR19 CPNE1 LIPG EGLN3
HAS2 ROR2 FZD2 PAX6 AUTS2 RND1 CYB5B CLGN KAT7 ANO1 CLC RAD51C DDX43 FLRT3 LIMCH1 SPOCK1 IL1RAP FBXL14 HLA-DRB3 PLPPR4
